GSE119603 1 V 0 OXALIPLATIN HUMAN
Homo sapiens, Enrichr library RummaGEO DrugPerturbations 2025

Study: GSE119603
Set type: genes differentially expressed after treatment with a drug or compound
Resource: https://rummageo.com/

Up-regulated or higher (1139):
DYNC2I1, NUTM2A, DCUN1D3, ERCC1, ABCE1, URM1, RTEL1, CDPF1, RUBCN, ZMYND19, ANXA3, DHFR, CFAP70, TDRD5, FRAS1, KRT80, STEAP2, MBTPS1, USP1, BRD1, HIBADH, MAT2A, ZNF229, SLC7A6, RPE65,
SMURF2, TANK, ABHD2, LAMC2, SCO2, APBB2, EFNA5, GAREM1, RRP12, C6orf89, LTBP3, BIRC2, MMP1, IL31RA, SERINC5, KCTD7, HSPA12A, HHLA2, SLK, NCAPG, GALNT5, NQO1, MEN1, KIF24, PVR,
ICMT, DCTN5, LRSAM1, NTNG2, ZSWIM8, MAGEC3, SBF1, CSPP1, CREM, PAX8, TBC1D15, DNAJC10, HSD3B7, RBL1, RESF1, FHIP1B, MTX2, TRIM25, PRP4K, TRMU, LIF, GNA11, SAMHD1, ZNF281, ISG20L2,
CMYA5, ITGA6, ZDHHC11, SAMD5, MTOR, GTF3C4, CREB3L2, RCC1L, RBPJ, KCNH8, ATP2B1, DMGDH, MAP3K13, EXOSC2, CHKB, IFT70B, ICE1, RNASEH2A, DYNC2I2, DAPP1, THEM4, MSX1, ARIH2, PEBP1, DPEP3,
DTHD1, MBD1, HRNR, SENP3, CRYZL1, LRRK1, CPT1A, GJB3, CARS1, IL6ST, HAUS5, RXRA, OPTN, NFKB2, IRGQ, KAT8, LURAP1L, SPOUT1, GADD45A, AAGAB, CD109, IRF2BP2, NR2C1, RFC3, DTL,
KLHL42, CLOCK, CNOT1, CASP4, AGPAT4, GDNF, FIGNL1, SNTB2, ERAP1, NSMF, GATC, GRIK1, TMEM200A, CPA4, ZNF75A, IPO9, NPC1, ATG12, RRP7A, MICAL2, DAXX, RBL2, PLCXD2, DUSP28, NT5E,
SYNJ2, ARHGEF5, TXN2, RAB27B, ANKFY1, ERC1, E2F7, RBM45, TEX10, SEC61A1, ARMH3, TUG1, AP1G1, TPD52, NCKAP1, MT1E, UBE2E2, ZFP36L1, CCDC186, GOSR2, PMAIP1, MGST1, SEC16A, NR2F2, FCGBP,
F3, CAPZB, IKBKB, PLEKHA3, H2AC25, MALRD1, PKM, DNAJC5, TSPAN5, PIP4K2C, ZBTB35, RBM15, CFB, OGDH, ASB1, SHROOM2, BICD2, ANKS6, MC1R, TAX1BP1, SNAPC4, LENG8, SLC37A2, TFRC, TRAF3,
RELB, NBR1, ORMDL1, GOLGA1, SAMD3, MAPK9, SENP2, CTTN, SPON1, TSC1, ZHX3, AHCYL2, MYH15, GOLGA8A, PDLIM7, ENTPD7, SLC25A37, LZTR1, ARL8B, SLC7A11, SMAD3, PLAU, UBQLN1, STC2, MORC2,
ZNF782, SOS1, HMGCS1, MCL1, CEP135, ITGA2, DMAP1, DRC11, CAPNS1, COL4A6, EFTUD2, CLU, MRM3, MAPK11, MT2A, ITCH, DR1, ATG3, LAMC1, PITPNA, LRRC59, GOLGA8B, FUT8, VPS53, ALKBH8,
DNMT3B, SRGAP1, CLIC4, BBC3, VEZT, MAFF, TRIM8, ALCAM, HYDIN, SEC24C, CCP110, DUSP8, SLC60A2, DSG2, CWC22, SEMA4B, SELENOO, CXCL2, CHST11, NRIP1, NOLC1, TRIOBP, NR5A2, TMPRSS9, TFCP2,
NCOA3, DOLK, SHPK, NR4A1, H3C7, GASK1B, GET3, BRIP1, TMEM184B, TUBE1, CFLAR, HIBCH, SHTN1, CIB1, ACP7, CNTN5, CMIP, RAPGEF2, TRIB3, PBX1, DDX60L, MCM4, LUC7L3, CEACAM1, CCDC34,
GLE1, NFKB1, HOXD3, ACAP2, ELL2, TNFRSF9, KLF6, GBE1, TLR6, DPM2, PRKCA, MZF1, ZBTB12, RAP2B, USP6NL, ZNF335, CCDC142, CYB5D2, AXDND1, ACTR3, AGPAT2, UGCG, ZNF180, ADIRF, PSMB7,
NFX1, CCSER1, HELLS, NAA35, TBC1D22A, PTP4A1, LRRC71, SFR1, BRCA1, RREB1, HYOU1, STK17A, TMEM181, TEX261, PLPP3, TNKS, SDC4, SLC35F2, DHRS2, CACNA1B, ACD, EFCAB13, ZBED6, RAB11FIP1, MORC4,
SERPINB9, DUSP5, LMLN, DOLPP1, LRP8, ZFAND2A, MOGAT1, MFSD1, HECTD3, IFFO2, LAMB3, MVP, SEC14L2, FLYWCH1, TSPAN14, CIZ1, OSGEP, HDGF, NRP1, STMN3, PPP6R2, SLC10A7, COL5A2, PCIF1, YIF1B,
CCN2, CTSA, NCBP1, UTS2R, IFNGR1, GTF3C5, MINK1, FMNL3, AGPS, ADGRF1, RAB31, PREPL, CD59, ALS2CL, BRMS1L, HNRNPA3, TRABD, MSANTD3, LRP1B, HOXA3, KSR2, TMPRSS7, NANS, ALPK2, MOSPD1,
ALDH18A1, PSME2, C13orf46, ATF3, ABCB8, BAX, TBC1D13, CRK, UTP20, MAST4, ABCB1, FARP2, WDR81, VIM, DCAKD, JUN, RNF207, RABL2B, TDRD7, ARSK, ZNF79, REL, GMPS, SMYD4, VWCE,
TSKU, NCAPD3, DHTKD1, PATL1, CD55, TPCN1, PIP5K1A, ARSA, ITGAV, ZC3H15, SQSTM1, HAS3, SLC23A1, ETF1, COTL1, PTGR1, LRRFIP1, DENND4A, MYBBP1A, GREB1L, NR4A2, PSMB6, COL4A5, TMEM245, PLA2G4C,
TMEM140, SPECC1L, SPTAN1, CTSB, THSD4, UTP4, PTBP3, CYLD, H2AZ2, TRIM14, SLCO4A1, MTMR2, TEX14, WDR46, PIM3, ATAD3B, CDCP1, CXCL1, LIN28A, UBE2H, TP53, IFIH1, ETV1, DAND5, DUSP4,
ZNF132, MBNL1, CCDC89, NAA25, SLC7A8, FAM120AOS, MTMR7, HASPIN, MMP10, CCDC85B, PTGES2, IFIT3, UBXN11, TRIM16, PAFAH1B1, WRN, B4GALT6, ALG12, ETFDH, PARP4, UBL4A, PTDSS2, TMED7, TRMT10A, HSPA9,
ALG2, RAB10, SERPINE1, SFTPA2, MAP1LC3B, EZH1, TP53BP1, QSOX2, OSBP, ARHGEF11, PTPRA, NFE2L2, HDAC10, SH2D2A, GPAT3, KLF11, CDK5RAP2, KLF5, TMOD1, GDF15, ALDH3A2, CEP290, SLC68A1, PALM2AKAP2, AADAC,
ABCC3, FSCN1, RSU1, SPG7, MRPS14, TNFRSF10A, NPDC1, AKT1S1, ANKRD40, GDA, FYCO1, ZNF580, UBR4, FOXD4L1, DDX17, BIRC3, CHAC1, PGPEP1, N4BP2L2, PTCH2, SLC4A2, ZNF638, FERMT1, AK1, FGD6,
GNS, NDUFS1, ALDH3A1, MYEOV, SNX1, CD83, IPPK, RAP1GDS1, ATP2A1, UPP1, CTNS, BCL2L11, PHC2, ZNF324, ZNF584, ARTN, AUH, GRB10, NOMO1, ANXA5, SMCHD1, LMBR1, MNT, TUSC3, LRRC8A,
SENP5, NFKBIZ, SYNPO2, TNFAIP3, CES2, POLR1B, FRZB, EPG5, NAV3, ZBTB10, DHX33, C1QBP, HM13, GRAMD1B, DUSP3, TACC1, TASOR2, MISP, SNX9, POLR3H, MAN1B1, TFAP2A, LRP12, BSDC1, FKBP15,
IRAK2, SLC9A8, TRIM73, SPAG9, NUP62CL, BCAR3, CFAP43, HTATSF1, DKK1, CLPTM1, UBC, HBS1L, PFN1, PANX2, MAP7D3, CDA, GRPR, OTUD4, CLUH, SLC27A4, ZBED4, GCLM, TAB2, KPNA4, PERP,
SLC4A7, GATD1, SEC24A, HDLBP, LNPK, SERPINB5, SURF4, RFC5, STX5, RBM15B, ACOT13, CNTF, SF3B3, ZNF587, DNMT1, CXCL8, NUMBL, SESN2, ABCA7, ANKRD11, NOL6, INPP5K, MUS81, NCOR1, GPR108,
DNER, PCYT1A, NUP214, ZBED2, DRC9, ZNF783, PURB, ENC1, ANKRD33B, SETX, HAPSTR1, AHI1, SHANK3, PKIA, POLK, INPP1, SLC20A2, MKNK1, MGAT4B, JMJD1C, PTPRF, SEC31B, FTO, MFSD12, WDR75,
DPP9, JUND, C1QTNF12, INTS7, FOXO3, USP40, ZZEF1, MALT1, TOX2, GCLC, DDX49, CRELD2, DIAPH1, DNM1, PDCD11, GPR107, VHL, HOXD8, IFT70A, KMT2E, TTC3, ZYX, GAPVD1, POLE3, SERINC2,
USP53, FOSL1, HKDC1, VAC14, ARHGAP24, FUBP3, NOL9, MAPK8IP2, SSR1, TXNRD1, NRDC, RUNX1, SGK3, CLIP4, PRPF19, CHPF2, NFE2L1, PROSER2, TNS4, SLC25A11, CALCRL, BAIAP2L1, TEKT4, NUP153, ITGB1,
RIN1, TSTD2, LIPH, MAML3, XPOT, FGFR1, PSMC4, TGFBR2, SAMD10, ANXA1, VMP1, ALDH1L1, PPP6R1, POU6F1, KLF4, CAP1, IQCE, SMG5, NPAS2, MAFK, GEMIN4, SFXN2, GOLGB1, FEM1C, DPP4,
ATG9A, TNFRSF10B, CD47, ATP6V0A1, SET, PNKD, POLR3A, COL17A1, CLASRP, NF2, GPD1L, KAT2A, CRY1, PPP3CA, RNASEH2C, TNFAIP1, CCDC68, NAPB, SUPV3L1, SDR42E1, DNAH1, RHOF, CLCC1, TFPT, LTB4R,
LYPD3, PSD3, GTPBP2, ZNF747, C20orf204, PPM1H, CEP104, RAB14, RALGPS2, MYC, TBC1D19, SLC6A6, PNN, CAPN2, MIS12, TNFRSF1A, STRADA, REXO2, ARPC5L, TMEM203, TTC34, SELENOI, CREBZF, ASPH, DAGLB,
SLC30A7, REV3L, C6orf141, ITSN2, NABP1, DCTN1, AKT2, GIPR, GATAD2A, RABL2A, OSGEPL1, NFKBIA, NADK, TPRG1L, KPNA6, YWHAE, ADAM19, EIF2S3, NDUFA11, SLC31A1, CYB5D1, HERC1, UGDH, SMG6, DDX56,
ANKRD10, PDS5A, IFRD2, TRMT61A, ZNF804A, PRPF4, F2RL2, ARHGAP29, ZNF671, EFHD2, NR6A1, TEC, AMDHD2, GLOD4, SLMAP, DCAF12, WDR45, B3GALT6, NOM1, LMTK2, WDR72, FKTN, FTH1, RAB8A, N4BP2,
NUP35, MXD1, CHMP7, CLEC16A, ABCB6, GFI1, ARHGAP12, ZGRF1, PLPP5, ZEB1, SERPINB7, PLEK2, COPB1, ATG4B, FAM241A, ERC2, TLE1, DFFA, STRN, SLC35A2, SLC25A10, JOSD1, DHDDS, SYTL2, ADM2,
PRNP, MMACHC, KDELR2, ZC3H12C, AFF1, TMEM80, WDR5, MCM10, LMF2, ZNF770, ISG15, GOLGA3, TTR, CCDC22, MFSD6, PRKRIP1, SGK1, DNTTIP1, PLXNB2, ZNF83, CEP78, TATDN2, TTLL12, DUSP19, HEMK1,
GPX1, TPCN2, RMND1, ABL2, NEMP2, TGOLN2, SAR1B, ZNF385B, CSMD3, EBNA1BP2, ANKAR, BDP1, C11orf68, ABITRAM, FILIP1L, FXR2, DKK4, MAPK12, STN1, HSPA5, PLK3, TOMM40, SEC23B, ALKBH6, JMY,
FAM110C, TMEM185B, SNRNP48, FNDC3B, MRRF, XRCC3, TPRA1, ATP6V0D1, SLC35A4, TSC22D1, API5, MAFG, GSR, ZFYVE26, RAD23B, AP3S2, DHRS3, SPICE1, EGFR, TSR1, SLC47A2, SRXN1, POMT2, ANGPTL1, RBM19,
MFN2, RPS6KA1, PRKAB2, PIH1D1, TSPAN1, H1-0, VCL, PLA2G2E, STAG3, MID1IP1, PARP8, WDR1, TUBGCP6, PMS1, MGAT4C, PRCC, NIBAN2, SEC24D, OS9, NOL12, LAMA4, ACTG1, SBNO2, CLIP1, VMA21,
NXF1, SIRPA, SNX29, TIMM22, RALGAPB, JPT2, CLIC1, UBAP1, PCLO, DNM2, SKIL, GULP1, VPS13A, RAP1B, NCAPH2, ZFAND5, ITPR3, RARG, MRNIP, SLC35E2B, LDLR, NAB1, SLC6A9, C9orf85, POLR1A,
CALCOCO1, GPR39, TPM4, RRP15, INO80, OSBPL6, TOP1, MRPS35, NOL8, CTNNAL1, ARPC2, VTI1B, PCSK5, TRPV1, LPAR1, KCNN4, FBXO46, GPRC5A, AMBRA1, EXO1, NOTCH1, RALGPS1, RFFL, DNAJA3, OSGIN1,
ASDURF, NIPAL4, DIDO1, SZT2, TRIM26, LTN1, FTL, SRF, VASP, AKR1C1, RNF182, ACSS2, PRPF8, SEMA3C, LZTFL1, CCRL2, MCM8, ZNF367, SLC71A2, TUBAL3, TBL1XR1, ARFGEF2, USP24, TAF12, SERPINB6,
NR1H2, HIVEP2, NR3C1, RAD51C, DPH2, METTL25B, TFPI, RBBP8, ADAMTS13, ARHGEF35, VAPB, ZNF276, UBE3C, FKBP14, PRKRA, ATG16L1, NAMPT, FBXO42, FAM171B, TOR1B, CCDC83, UBE2G1, ARRDC3, BBX, ITPRIP,
FSD1L, PPP1R1C, CAB39, DPF3, EIF4ENIF1, UFSP2, IARS1, PEAR1, TNIP1, OR10G3, ACP4, FHL2, NUP188, PTAFR, TRIM32, EDNRA, TRIM44, OAS3, EIF4G1, VTI1A, SGMS1, RASA3, ITGA1, R3HCC1, CYP4F11,
NGRN, AKAP8, EFNB2, ST6GALNAC4, STK39, KRT6A, CUL4A, MOSMO, PRRC2B, VCAN, SMAD2, ARHGAP1, UBE2E3, ETV3, VPS11, PALLD, MUC20, GPR137, AHNAK, MYH9, DHX57, RBMS1, RABGAP1, KLHDC4, ZER1,
EID3, CSF1, MYO1E, STX16, RNF167, ARPC5, MAPKAP1, WDR19, VAPA, ECPAS, KIF3B, KIAA1217, MLXIP, STX1A

Down-regulated or lower (1224):
A2M, AADAT, ABCA3, ABCG1, ABHD10, ABLIM1, ABRACL, ABTB3, ACAA2, ACACB, ACLY, ACSL1, ACSL3, ACSL5, ACSL6, ACTN1, ACTR2, ACVR2B, ACY1, ADA, ADAM15, ADAMTS14, ADAMTS15, ADAMTS7, ADAP1,
ADGRB1, ADGRD1, ADGRG6, ADNP, AFAP1, AGO2, AGO4, AHCY, AHCYL1, AHNAK2, AIG1, AK4, AKAP12, AKT3, ALDH7A1, ALDOC, ALOX5, ALOXE3, ALYREF, AMOT, ANAPC11, ANK3, ANLN, ANXA2, ANXA6,
AP1M2, AP1S3, APBB1, APEH, APLP1, APOBEC3F, APP, ARAP2, ARAP3, AREG, ARF6, ARHGAP11A, ARHGAP18, ARHGAP22, ARHGAP33, ARHGEF17, ARHGEF19, ARHGEF40, ARL6IP1, ARL6IP5, ARMH1, ARNT2, ART5, ASAP3, ASCC3,
ASNS, ATAD2, ATF7IP, ATP1A4, ATP1B1, ATP5F1B, ATP5PD, ATP6V1C1, ATP8A1, ATXN1, AURKA, AURKB, AXL, AZIN1, BAIAP2, BAIAP3, BAMBI, BANK1, BAZ1A, BBS10, BCAS4, BCL11A, BCL2L1, BDNF, BIRC5,
BLACAT1, BMF, BMP7, BNIP3L, BOP1, BPNT2, BPTF, BRIX1, BRSK2, BTBD1, BTBD3, BTN3A3, BUB1, BUB1B, C12orf75, C14orf132, C21orf91, C8orf76, CA2, CA8, CABCOCO1, CABYR, CACNA1D, CACNB4, CADM4,
CADPS2, CALM2, CALU, CAMK4, CAPN6, CAPRIN1, CAV1, CAV2, CAVIN3, CBR4, CBX2, CCDC14, CCDC3, CCDC9B, CCL17, CCL3L1, CCN3, CCNB1, CCNB2, CCNE2, CCNF, CCNG1, CCNI, CCNJL, CCNL2,
CCT5, CCT8, CD22, CD24, CD40LG, CDC20, CDC25B, CDC25C, CDC42EP4, CDCA2, CDCA8, CDH15, CDK1, CDK5R1, CDKAL1, CDKN2D, CECR2, CEMIP, CEMIP2, CENPE, CENPF, CGN, CGNL1, CHCHD2, CHCHD7,
CHD6, CHD7, CHDH, CHEK1, CHRD, CHST6, CIB2, CIBAR1, CILK1, CIRSR, CKAP2, CKAP5, CKB, CKS2, CLDN4, CLDND1, CLEC2L, CLSTN2, CMTM4, CMTM6, CMTM7, CMTR2, CNKSR3, CNN3, CNTNAP2,
CNTNAP3, COBL, COL18A1, COL4A3, COL4A4, COL8A1, COL9A3, CORIN, COX6C, CPNE3, CPOX, CPQ, CPSF4L, CRABP2, CRLF1, CSDE1, CSTA, CSTB, CSTF1, CTDSPL, CTNNB1, CTR9, CTSH, CTTNBP2, CUEDC1,
CXADR, CXXC4, CYB5B, CYB5R2, CYFIP1, CYP24A1, CYP27C1, CYP51A1, CYRIA, CYRIB, DACT1, DAPK1, DCAF13, DCAF5, DCAF6, DCAF7, DCBLD1, DCK, DCP2, DCXR, DDAH2, DDX6, DECR1, DEDD2, DENND2B,
DENND2C, DENND3, DEPDC1, DEPDC1B, DERL1, DGCR6L, DGCR8, DGKH, DHDDS, DHX15, DISC1, DLGAP5, DMKN, DNAH6, DNAJB1, DNAJC22, DNAJC5, DOCK9, DPY19L4, DPYSL3, DRD1, DSCC1, DSPP, DTD1, DTX4,
DUSP6, DYNC1H1, DYNLT1, DYRK2, E2F5, E2F8, EBF2, EBF4, EDA, EEF1A2, EEF1B2, EEF1D, EEF2, EEIG2, EFNA2, EFNB1, EFR3A, EGR1, EGR3, EHF, EHMT2, EIF1, EIF2A, EIF2AK1, EIF2S2,
EIF3A, EIF3E, EIF3H, EIF3L, EIF4A1, EIF4A2, EIF4A3, EIF4B, EIF4E3, ELAVL1, ELOVL3, EMC2, EML1, EMP2, ENDOD1, ENO2, EPB41L5, EPHA4, EPHB6, EPN3, EPPK1, EPS8, ERCC6L, ERRFI1, ERVMER34-1,
ESRP1, ETS2, EXPH5, EZR, FA2H, FABP5, FAF1, FAM107B, FAM111B, FAM169A, FAM20B, FAM20C, FAM234B, FAM3C, FAM91A1, FARP1, FASN, FBN3, FBXL6, FBXO11, FBXO2, FGF9, FGFR2, FGFR3, FHAD1,
FHOD1, FIBCD1, FKBP10, FKBP4, FKBP5, FKBP9, FOS, FOXL1, FOXO3B, FRMD5, FRMPD1, FRMPD3, FRY, FSBP, FSD1, FUCA2, FUS, FUT1, FXR1, FYN, FZD6, FZD7, FZD9, G2E3, GABBR1,
GABRE, GALNT2, GANAB, GAS2L3, GAS7, GATAD1, GDI1, GGA2, GGT7, GJA1, GJA3, GJD3, GKN1, GLB1L2, GLI2, GLIPR1, GLIS2, GLT1D1, GLT8D1, GLUL, GNAL, GNAZ, GNG4, GPM6A, GPR161,
GPR162, GPRIN2, GPSM2, GPX8, GREB1, GRHL2, GRIK4, GRIN2B, GRK3, GRM4, GSDMD, GSE1, GSN, GSTT2B, GTF2A1, H2AZ1, H3-3B, HABP4, HACD2, HAUS6, HBE1, HBG2, HCN4, HEG1, HEPH,
HES2, HES6, HILPDA, HIPK2, HIVEP3, HLA-B, HLA-C, HLA-DQB2, HLA-DRA, HMGB3, HMGN1, HMMR, HNF1B, HNRNPA0, HNRNPA1, HNRNPA2B1, HNRNPC, HNRNPD, HNRNPH1, HNRNPH3, HPCAL4, HPX, HR, HSD17B12, HSP90AB1,
HSP90B1, HSPA1B, HSPA4L, HSPD1, HSPG2, HTR1D, HTR7, HTRA4, ID2, ID3, IDH1, IDH2, IDS, IFIT5, IFITM2, IFITM3, IFT46, IGDCC3, IGF1R, IGF2, IGFBP2, IGSF10, IGSF9, IL10RA, IL17RB,
IL17RD, IL1RAPL1, ILDR2, IMPA1, IMPDH2, INAFM2, INAVA, INPP4B, INPP5F, INTS13, INTS6L, INTS8, IP6K2, IQGAP2, IQSEC1, IRAG1, IRF9, IRS1, ISX, ITGA3, ITGA7, ITGB8, ITM2C, ITPRIPL2, JAK3,
JPT1, JUP, KALRN, KAZALD1, KBTBD11, KCND3, KCNJ1, KCNS3, KDM1A, KIAA0040, KIAA0930, KIAA1549, KIF14, KIF18A, KIF18B, KIF20A, KIF21B, KIF22, KIF2C, KIF5C, KIFC1, KIRREL1, KITLG, KLF10, KLF12,
KLHDC7A, KLHL11, KLK8, KNL1, KPNA2, KREMEN1, KRR1, KRT18, KRT23, KRT35, KRT8, L1CAM, L3MBTL3, LAMA2, LANCL1, LANCL3, LAPTM4B, LARGE1, LCOR, LDHB, LEPROT, LGALS1, LGALS3, LIMCH1, LINGO1,
LITAF, LLGL2, LMAN1, LMNB1, LOXL4, LPCAT1, LRAT, LRATD2, LRIG1, LRRC20, LRRCC1, LSM3, LSR, LTAP1, LTBP1, LY6E, LYNX1, LYPD6, MACC1, MACF1, MACROD1, MAL2, MALL, MAML2, MAN1A1,
MANF, MAP1B, MAP7, MAPK13, MAPK1IP1L, MARCHF9, MBNL2, MCOLN2, MED12L, MED13L, MEF2C, MEIS3, METAP2, METRNL, MEX3A, MEX3B, MEX3C, MFAP3L, MGAT4A, MICA, MINPP1, MKI67, MKX, MLH3, MLLT10,
MLPH, MMD, MMP11, MN1, MOB4, MOCS1, MPP2, MPP7, MPST, MRC2, MROH1, MROH6, MROH9, MRPL51, MSL1, MSRB3, MTAP, MTCL2, MTDH, MTERF3, MTHFD1, MTHFD2, MTNAP1, MTUS1, MXRA7,
MYCBP2, MYD88, MYH14, MYL12B, MYL2, MYL9, MYLIP, MYLK, MYO10, MYO15B, MYO1D, MYO6, MYRF, NAB2, NAP1L1, NAPRT, NAV1, NCAPD2, NCK2, NCOA3, NCR1, NDRG1, NDRG2, NDRG4, NDUFAF6,
NDUFB9, NECTIN3, NEDD4L, NEK2, NEO1, NFAT5, NFIB, NGDN, NGFR, NIN, NIPAL2, NIPSNAP1, NIPSNAP2, NKD1, NLN, NME2, NMU, NOL4L, NONO, NOVA2, NPC2, NPM1, NPM3, NPR2, NR1D2,
NR2F1, NRBP2, NRG2, NSUN2, NT5C, NT5DC2, NTAQ1, NUAK1, NUCKS1, NUDCD1, NUDT12, NUDT14, NUDT15, NUFIP2, NUP155, NUP210, OARD1, OAT, OAZ1, OCLN, ODAD2, OGDHL, OLA1, OLFML2A, ONECUT1,
ONECUT2, OR10A2, OR2A14, OR51B2, OR51B4, OR51B5, OR51B6, OR51I1, OR51I2, OR51M1, OR51Q1, OR52D1, OSBPL8, OSGIN2, OSR2, OTUD3, OTUD7A, OTULINL, OXR1, P2RY2, P3H3, P4HA2, PABPC1, PABPC4, PADI2,
PAH, PAPLN, PAPSS1, PBXIP1, PCBD1, PCBP4, PCDH1, PCDH7, PCGF3, PCSK9, PCTP, PDE3B, PDE4B, PDE9A, PDGFC, PDK3, PDLIM1, PDLIM5, PDPK1, PEAK1, PEG10, PEMT, PFKM, PGK1, PGM2L1,
PHACTR2, PHF20L1, PHF21A, PHGDH, PHLPP2, PIK3AP1, PIK3R1, PIMREG, PIP4K2A, PITRM1, PKIB, PKN1, PKP4, PLAAT3, PLAG1, PLCH1, PLEKHA6, PLEKHA7, PLEKHB1, PLEKHF2, PLEKHG2, PLEKHM2, PLK1, PLK4, PLPP6,
PLS1, PLXNA2, PLXNB1, PLXND1, POC1B, PODXL, POLR2A, POMK, POMP, POPDC1, PPFIBP1, PPFIBP2, PPIA, PPL, PPM1L, PPP2R5C, PPP3CA, PPRC1, PRAME, PRDM2, PRDM5, PRDX5, PRIMA1, PRKAA2, PRKACB,
PRKAG2, PRKAR1A, PRKCD, PRKCQ, PRKCSH, PRKDC, PRMT1, PRODH, PROM1, PRPS2, PRR11, PRSS2, PRSS22, PRSS3, PSRC1, PTK2, PTK7, PTMA, PTMS, PTP4A3, PTPN13, PTPN14, PTPRE, PTPRS, PTPRU,
PTTG1, PUF60, PXDN, PYCR1, PYDC1, PZP, RAB11A, RAB37, RAB8B, RABGAP1L, RACGAP1, RAD21, RAI1, RAI14, RAMACL, RAMP1, RAN, RANBP2, RASGRF1, RASSF2, RASSF3, RBBP8NL, RBIS, RBM12, RBM12B,
RBM20, RBM3, RBMX, RCAN2, RCC2, RCN1, RCOR2, REEP1, RERE, RET, RETREG1, REXO5, RFLNB, RFX3, RGS3, RHBDD1, RHBDL3, RHOA, RHPN1, RHPN2, RIMS2, RLIM, RMDN1, RNF103-CHMP3, RNF130,
RNF141, RNF145, RNF152, RNF19A, RNF217, RNF43, RNPEP, RO60, ROCK1, RPL10A, RPL12, RPL13A, RPL14, RPL15, RPL17-C18orf32, RPL18, RPL21, RPL22L1, RPL23, RPL26, RPL29, RPL3, RPL30, RPL34, RPL35A,
RPL37, RPL37A, RPL38, RPL4, RPL5, RPL6, RPL7, RPL8, RPLP0, RPLP1, RPLP2, RPS15A, RPS16, RPS2, RPS20, RPS26, RPS3, RPS5, RPS6, RPS6KA2, RPS7, RPS8, RPS9, RPSA, RRM2B,
RTKN2, RUMY1, RUNX2, S100A4, SACK1D, SAMD12, SAV1, SBK1, SCARA3, SCD, SCG2, SCML2, SCN4A, SCN5A, SCNN1A, SDC3, SDR16C5, SEC11A, SEC14L1, SEMA3A, SEMA6B, SEPTIN10, SEPTIN11, SEPTIN3, SEPTIN4,
SERTAD4, SESN3, SF3B1, SFPQ, SFXN1, SGCB, SGCE, SGO2, SH3BP2, SH3RF1, SHANK2, SHC1, SHISA8, SHMT2, SHROOM3, SIGIRR, SIK2, SIPA1L2, SKA2, SLC16A3, SLC16A5, SLC16A9, SLC17A9, SLC1A3, SLC1A5,
SLC20A1, SLC22A31, SLC25A21, SLC25A24, SLC25A29, SLC25A3, SLC25A5, SLC2A1, SLC2A3, SLC30A1, SLC39A10, SLC39A4, SLC5A9, SLC66A3, SLC67A1, SLC6A20, SLFN5, SLTM, SMAD6, SMARCA2, SMARCA5, SMC4, SMIM3, SMIM30, SNCG,
SNN, SNRNP200, SNRPA1, SNRPF, SNX16, SNX18, SOCS3, SOCS4, SORL1, SORT1, SOX4, SOX8, SOX9, SPARC, SPECC1, SPINT4, SPIRE1, SPTB, SPTBN2, SPTLC2, SPTSSB, SQLE, SREBF2, SRGAP2, SRSF3,
SRSF7, SSH1, SSH3, SSR2, ST14, ST3GAL1, ST6GAL1, ST6GALNAC2, STARD4, STARD9, STK24, STMN1, STOX2, STRN3, SUCLG2, SUGCT, SUGP2, SULF2, SUMF2, SUMO2, SUN1, SUPT16H, SUSD2, SYBU, SYK,
SYN2, SYNE2, SYNE4, SYT1, SYT7, SYTL3, TAC4, TACR3, TADA3, TAF2, TAGLN, TAOK1, TARS1, TAS2R30, TATDN1, TBC1D1, TBC1D16, TBC1D31, TBCA, TBCD, TBX3, TCF12, TCF7L2, TCP1, TEAD2,
TEF, TENM3, TERF1, TESC, TESMIN, TET1, TGFB1, THBS1, TIMP2, TLE3, TLNRD1, TLR5, TMC8, TMED2, TMEM132B, TMEM176B, TMEM273, TMEM59L, TMEM65, TMEM67, TMEM74B, TMEM94, TMEM98, TMOD2, TMSB10,
TMSB15B, TMSB4X, TNFSF4, TNIK, TNRC6B, TNRC6C, TNS1, TNS2, TOMM20, TOMM6, TOMM70, TONSL, TOP2A, TP53I11, TP53INP1, TPGS2, TPPP2, TPT1, TPX2, TRAF6, TRAK1, TRAPPC9, TRIB1, TRIM17, TRIM5,
TRIM72, TRNP1, TRPV6, TSHZ2, TSPAN18, TTC39B, TTK, TUBA1A, TUBA1B, TUBA4A, TUBB, TUBGCP3, TUFM, TULP4, TXNDC12, TXNRD3, UACA, UBA2, UBASH3B, UBE2O, UBE2Q2, UBE2S, UBQLN3, UBR5, UCHL5,
UNC119B, UNC5A, UNC5B, UPF3B, UQCRB, USH1C, USP11, UTP23, UTRN, UXT, VARS1, VASH2, VASN, VAX1, VCP, VEGFA, VIPR1, VIRMA, VPS13B, VPS13C, VPS28, VWA5A, VWA5B2, WASHC5, WDFY1,
WDFY3, XYLT1, YBX1, YPEL1, YWHAH, YWHAQ, YWHAZ, ZBTB18, ZBTB20, ZBTB37, ZBTB39, ZDHHC13, ZDHHC21, ZFHX3, ZFP37, ZFYVE28, ZKSCAN1, ZMAT1, ZMIZ1, ZMYM2, ZNF107, ZNF16, ZNF160, ZNF184, ZNF185,
ZNF195, ZNF24, ZNF280D, ZNF286A, ZNF292, ZNF333, ZNF395, ZNF433, ZNF44, ZNF514, ZNF518B, ZNF559, ZNF608, ZNF623, ZNF627, ZNF660, ZNF704, ZNF706, ZNF708, ZNF710, ZNF766, ZNF850, ZNF92, ZNRF3
